Experiment: NFIX KD MOUSE GSE45492 CREEDSID GENE 2846 DOWN
Species: Mus musculus (genes given as human orthologs)
Database: ChEA3 benchmark signatures
Content: genes that go down after a single transcription factor is knocked out, knocked down or overexpressed (GEO study)

Genes (188):
AATF, ABCA2, ABCC4, ACSF3, ADGRL4, ALPK3, ANGPT1, ANKRD29, AREG, ARHGAP29, ARHGEF5, ARMCX2, B3GNT7, BICDL1, CABP1, CASP12, CD55, CDK18, CISH, CLEC2D, CLEC4E, CLNK, COL4A1, COL4A2, COPRS,
CPNE2, CRIM1, CRISPLD1, CSF3R, DAB2IP, DAGLB, DARS2, DHRS3, DTNBP1, EDA2R, EGLN3, ELOVL7, EMID1, EMILIN2, ENDOD1, EPHB4, ERF, ERG, EXOC3L2, EYA2, F2R, FAAH, FAM185A, FGD5, FGFBP3,
FKBP9, FOCAD, FSTL1, FZD6, GAS2, GATA3, GCHFR, GCSAM, GEM, GJA1, GJB3, GLRX, GNG11, GRB10, GSTA4, GUCA1A, GUCY1A1, GZMB, H4C8, HBEGF, HEBP1, HEMGN, ID1, IL17RE, IRF6,
ITGA5, ITGA6, ITIH5, KCNK5, KHDRBS3, KRT18, LAP3, LAX1, LAYN, LCA5, LTB, LTC4S, LY75, LYPD6B, MAP7, MARS2, MARVELD2, MCRIP2, MDFI, MDGA1, METTL27, MMRN1, MPL, MTAP, MUC13,
MYCN, MYCT1, MYLK, MYO1E, NEFH, NFE2, NFIX, NHERF2, NLN, NLRC3, NPM3, NR1I4, NRARP, PADI4, PAM, PBX3, PCDH7, PCK2, PCP4L1, PDCD1LG2, PDZK1IP1, PEG10, PGLYRP2, PGM2L1, PIM2,
PKIA, PLSCR2, PLSCR4, PODXL, POLR1B, PPA1, PPIC, PPP1R3B, PRKCQ, PRND, PROCR, PWWP2B, PYCR1, PYGL, RAB11FIP1, RAB20, RAB26, RAB4A, RANGRF, RDH13, REC8, RHOJ, RHPN2, RNF125, ROBO4,
ROPN1L, RRP12, SEC14L2, SELENOM, SHANK3, SIRT5, SLC22A3, SLC25A32, SLC28A2, SLC6A15, SMPDL3A, SOCS2, SOX12, SPATS2, SPR, SSC4D, STK39, TARS3, TBC1D8B, TEK, TFEC, TFR2, TIE1, TJP1, TMC4,
TMEM238, TMEM40, TNFRSF21, TRIM16, TRIM6, TSLP, TST, TTC8, VAMP5, VIPR2, WDR55, XRCC5, YES1
